Organism: Mus musculus
Source: Enrichr library RNAseq Automatic GEO Signatures Mouse
Set type: genes differentially expressed between conditions of a GEO RNA-seq study

Up-regulated or higher (250):
Pcdh8, Utf1, Camkv, Atf7ip, Fgf5, Rragd, Sh3bp1, Mcf2, Dpysl5, Tdo2, Robo1, Cpt1c, Pdgfra, Gata1, Foxj1, Crmp1, Jag1, Gemin4, Frzb, Narf, Bmp5, Asb4, Stip1, Cacng7, Tdh,
Irf2bpl, G3bp2, Arhgef18, Psrc1, Pgam1, Impdh2, Tle3, Rbm38, Klf1, Cpne7, Dab2, Eras, Phlda3, Igf2r, Hand1, Pabpc4, Mapkapk3, Slc2a1, Ccne1, Gpt2, Dnmt3b, Eno1, Amhr2, Fam131b, Gga2,
Gypa, Scn4a, Gypc, Zic2, Impa2, Cdca7, Zfp516, Chchd10, Nol4l, Gli1, Dll1, Fam53b, Smarcc1, Adnp, Snai1, Anpep, Mpp2, Bcl11a, Tcf7l1, Cited2, Aldoa, Zfp36l2, Msx1, Nt5e, Adamts9,
Pkhd1l1, Upp1, Pard6b, Tfdp2, Foxf1, Pdgfrb, Mest, Usf1, Slc16a3, Pfkp, Gemin5, Hspb8, Zmat3, Mgat5b, Trim28, Ier5l, Sox2, Slc38a2, Pim2, Bnip3, Pbx1, Pepf, Uchl1, Mmp2, Enah,
Ccnd3, Cep164, Hsp90ab1, Capn5, Nptx2, Esrrb, Sema6a, Fzd7, Slc7a3, Myrf, Vldlr, Apob, Sp6, H2-Q7, Pitpnc1, Ldb2, Dusp9, Foxi3, Slc6a6, Nipal3, Gramd1b, Clstn3, Banp, Fzd2, Atp1b2,
Epha1, Epor, Vezf1, Fgf4, Hic2, Nr6a1, Prmt5, Dlc1, Foxo3, Slc25a23, Zfp57, Amer3, Pou3f1, Pfkl, Ccdc92b, Gse1, Lypd6, Eef2, Ccnd2, Cbx2, Sord, Tbx20, Ptch1, Fsd1, Eomes,
Pkm, Luzp1, Kdm5b, Trim59, Tenm4, Pip4k2a, Bcat1, Adgra3, P3h2, Gtf2ird1, Fbln1, Sp5, Vrtn, Prickle1, Dact1, Lefty2, Lhx1, Hmga2, St6galnac4, Pold1, Dnmt3l, Mesp2, Fgf17, Rbms3, Ttr,
Lrig3, Fgf15, Scrn2, Pdzd4, Zcchc24, Carm1, Pim1, Dact3, Foxd3, Itgb3, Adi1, Socs2, Gtse1, Trpc3, Ly6e, Unc5c, Tbx2, Nfatc4, Eda2r, Cdh11, Mesp1, Itgb5, Zfp781b, Myb, Cplx2,
Aplnr, Sox11, Prps2, Plxna4, Cited4, Gm37449, Ybx1, Pcbp2, Rcor2, Kansl1, Pcdh18, Hs3st3b1, Smoc1, Sox4, Tpcn1, Pla2g1b, Hand2, Otx2, Alpl, Abcd4, Chrd, Cthrc1, Itga8, C77370, Dnmt3a,
Zic5, Mixl1, Rhbdl3, Ak4, Clip3, Arrb1, Klf2, Ccnb1ip1, Sbk1, Cxcr4, Etv1, Cdh3, Septin3, Col1a1, Peg10, Abcc4, Trim10, Nabp1, Rrm2, Ripor3, Vcan, Adcy3, Sall1, Tnfaip2, Sesn2

Down-regulated or lower (250):
Tspan14, Kcnk13, Fbn1, Fgf8, Scfd1, Sgk1, Zcchc12, Adk, Twist1, Sri, Rpl11, Exoc6, Yes1, Tmem176b, Hmgcs1, Zfp711, Egfl7, Mme, Itgb8, Kctd12, Ablim1, Hbb-y, Lyrm2, Mea1, Slc38a6,
Col14a1, Gyg1, Stmn2, Insig1, Gm28438, A730049H05Rik, Gja4, Zwint, Pdia6, Amot, Pitx2, Dysf, Anxa3, Slc7a8, Anxa4, Prob1, Sox7, Mcc, Cyp51, Ripk2, Selenok, Col13a1, Prdm1, Bmp6, Calm2,
Sprr2a2, Serinc5, Dbi, Nrg1, Pdgfb, Selenos, Ccn2, Prxl2a, Pik3r3, Impact, Rps16, Slc46a3, Scp2, Ets1, Ccdc85a, Dstn, Lmo2, Msmo1, Stk26, Arhgef9, Sema3a, Sparc, Pik3ip1, Vwf, T,
Ppic, Gna12, Rhoj, Relt, Lamb1, Eml1, Slc16a6, S100a10, Klhl4, Slc39a4, Npm3, Enc1, Hbegf, Gnai1, Lgalsl, Fam163a, Dapk2, Snrnp25, Cd40, Ada, Calcrl, Slc39a8, Hnrnpa1, Gadd45g, Slc26a10,
Ggta1, Pwwp3b, Pomp, Slc7a7, Rap2c, Myl6, Ostc, Trdmt1, Sox13, Tmsb4x, Slc1a3, mt-Nd2, Itgb1, Tmem255a, Slc25a4, Tfpi, Xiap, Tcim, Oit3, Tbca, Rasgrp3, Cdc42ep1, Pea15a, Cmtm6, Nkx1-2,
Gmfb, Smim10l2a, Etl4, Vstm2b, Pcdh12, Tmed8, Pls3, Ost4, Mrpl41, Hspa12a, Rcan1, Rcn1, Exoc3l, Cgnl1, Lonrf3, Tcte2, Pik3r1, Trim12c, Rbm3, Armh4, Tagln, Rhoc, Cd63, Rps28, Slc16a1, Pon2,
Itm2a, Dmrta1, Me2, Col9a3, Arl6ip1, Acp1, Hprt1, Cyb5a, Aldh1l1, Enpp2, Icam2, Sacm1l, Arap3, Gdpd5, Ecscr, Serpinb9b, Plxnd1, Prokr1, Myl9, Sprr2a3, Ptprz1, Mogat2, Rbp1, Vegfa, Dpysl3,
Tex15, Kcnmb4, Esam, Usp18, Flt1, Ca2, Lama1, Klhl23, Npl, Maoa, Abcg2, Dynlt3, Adora1, Oat, Txndc17, Nenf, Calu, Psma1, Col4a2, Parp12, Polr2g, Cibar1, Nos3, Frmd4a, Lpar6,
Clic1, Calm1, Tspan18, Lrrn4, Rps29, Apobec2, St3gal6, Idi1, Slc44a5, Atp2b4, Prdx4, Btbd17, Rhbdf1, mt-Cytb, Sccpdh, N4bp3, Sem1, Ccdc85b, Noct, Ceacam1, Hdac7, Rps21, Flrt3, Rpl10a, Spc25,
Cobll1, Vim, Rgs4, Tnnc1, Dnajc10, P4ha1, Gpm6a, Gnpda2, Ppp1r16b, Gcnt1, Septin7, Hmgb2, Cops5, Dgkk, Ptpn18, Cdh5, Amfr, Esd, Slco5a1, Esyt1, Ark2c, Romo1, Crot, Lgals1

Gene list: Sox7 Lineage Decisions Cardiovascular GSE133899 1
Study: GSE133899
